Organism: Homo sapiens
Source: Harmonizome dataset Carcinogenome Chemical Perturbation Carcinogenicity Signatures
Set type: small molecule perturbation
Association: gene-small molecule perturbation associations by differential expression of gene following small molecule perturbation
Measurement: gene expression by L1000 assay

Increased expression (9):
DDX42, METRN, RELB, ST3GAL5, PPP1R13B, SESN1, ZDHHC4, GFPT2, RUBCNL

Decreased expression (12):
THAP11, HMG20B, MSMO1, HMGCR, BASP1, TIPARP, CIAPIN1, ALDOC, INSIG1, TCTA, HMGCS1, HSPA1A

Set: CRCGN015_MCF10A.WT.HP_24H:D20
coumophos 32.42 um perturbation at 24 h in MCF10A.WT.HP (Carcinogenome)
